Gene set: CPD002 MCF7 24H-tinidazole-10.0
Species: Homo sapiens
Database: Enrichr library LINCS L1000 Chem Pert
Set type: genes differentially expressed after treatment with a drug or compound
Resource: https://clue.io/

Up-regulated or higher (36):
- AASS (aminoadipate-semialdehyde synthase)
- ALDH1A3 (aldehyde dehydrogenase 1 family member A3)
- ATP5PF (ATP synthase peripheral stalk subunit F6)
- C1orf56 (chromosome 1 open reading frame 56)
- CHIC2 (cysteine rich hydrophobic domain 2)
- CXCR5 (C-X-C motif chemokine receptor 5)
- DUSP26 (dual specificity phosphatase 26)
- ECPAS (Ecm29 proteasome adaptor and scaffold)
- HMOX1 (heme oxygenase 1)
- HOMER2 (homer scaffold protein 2)
- HUS1 (HUS1 checkpoint clamp component)
- ID3 (inhibitor of DNA binding 3)
- ID4 (inhibitor of DNA binding 4)
- IGHMBP2 (immunoglobulin mu DNA binding protein 2)
- KIAA0319L (KIAA0319 like)
- LSM14A (LSM14A mRNA processing body assembly factor)
- MARS1 (methionyl-tRNA synthetase 1)
- MPP3 (MAGUK p55 scaffold protein 3)
- NPRL3 (NPR3 like, GATOR1 complex subunit)
- NPTN (neuroplastin)
- PPFIBP2 (PPFIB scaffold protein 2)
- PPP2R5B (protein phosphatase 2 regulatory subunit B'beta)
- PRPF18 (pre-mRNA processing factor 18)
- PRR14 (proline rich 14)
- SHTN1 (shootin 1)
- SIGLEC8 (sialic acid binding Ig like lectin 8)
- SOS2 (SOS Ras/Rho guanine nucleotide exchange factor 2)
- SPICE1 (spindle and centriole associated protein 1)
- SYNRG (synergin gamma)
- TBC1D1 (TBC1 domain family member 1)
- UGT8 (UDP glycosyltransferase 8)
- ULK2 (unc-51 like autophagy activating kinase 2)
- ZWILCH (zwilch kinetochore protein)
- ZWINT (ZW10 interacting kinetochore protein)
- ZXDB (zinc finger X-linked duplicated B)
- ZXDC (ZXD family zinc finger C)

Down-regulated or lower (52):
- ABHD5 (abhydrolase domain containing 5, lysophosphatidic acid acyltransferase)
- ACRV1 (acrosomal vesicle protein 1)
- ACTC1 (actin alpha cardiac muscle 1)
- ADAMTSL3 (ADAMTS like 3)
- ADCY2 (adenylate cyclase 2)
- ADGRB1 (adhesion G protein-coupled receptor B1)
- ADRB2 (adrenoceptor beta 2)
- ARFGEF1 (ARF guanine nucleotide exchange factor 1)
- ARRB2 (arrestin beta 2)
- B4GALT1 (beta-1,4-galactosyltransferase 1)
- BAHD1 (bromo adjacent homology domain containing 1)
- C1orf159 (chromosome 1 open reading frame 159)
- C6orf62 (chromosome 6 open reading frame 62)
- CASKIN2 (CASK interacting protein 2)
- CASP2 (caspase 2)
- CD207 (CD207 molecule)
- CD84 (CD84 molecule)
- CDK19 (cyclin dependent kinase 19)
- CEP135 (centrosomal protein 135)
- CEP83 (centrosomal protein 83)
- CFLAR (CASP8 and FADD like apoptosis regulator)
- CIB2 (calcium and integrin binding family member 2)
- CIRBP (cold inducible RNA binding protein)
- CISD1 (CDGSH iron sulfur domain 1)
- CLCN7 (Cl-/H+ antiporter 7)
- CREBBP (CREB binding lysine acetyltransferase)
- CREBZF (CREB/ATF bZIP transcription factor)
- CTNND1 (catenin delta 1)
- DOCK6 (dedicator of cytokinesis 6)
- DTX3 (deltex E3 ubiquitin ligase 3)
- EBP (EBP cholestenol delta-isomerase)
- ESR1 (estrogen receptor 1)
- ETS2 (ETS proto-oncogene 2, transcription factor)
- EWSR1 (EWS RNA binding protein 1)
- FGFR2 (fibroblast growth factor receptor 2)
- FOXO1 (forkhead box O1)
- FZR1 (fizzy and cell division cycle 20 related 1)
- HADHB (hydroxyacyl-CoA dehydrogenase trifunctional multienzyme complex subunit beta)
- HNRNPH2 (heterogeneous nuclear ribonucleoprotein H2)
- NOP14-AS1 (NOP14 antisense RNA 1)
- PIN1 (peptidylprolyl cis/trans isomerase, NIMA-interacting 1)
- POLE2 (DNA polymerase epsilon 2, accessory subunit)
- PRB1 (proline rich protein BstNI subfamily 1)
- RAI14 (retinoic acid induced 14)
- RETREG2 (reticulophagy regulator family member 2)
- TMCO1 (transmembrane and coiled-coil domains 1)
- TRAPPC11 (trafficking protein particle complex subunit 11)
- TSEN2 (tRNA splicing endonuclease subunit 2)
- TSPAN6 (tetraspanin 6)
- WDR26 (WD repeat domain 26)
- WIPI1 (WD repeat domain, phosphoinositide interacting 1)
- ZNF586 (zinc finger protein 586)
